# ZPBP2

Organism: Homo sapiens
Source: Harmonizome dataset LINCS L1000 CMAP CRISPR Knockout Consensus Signatures
Set type: gene perturbation
Association: gene-gene associations by differential expression of gene A following perturbation of gene B
Measurement: gene expression by L1000 assay

Increased expression (250):
MT1X, SRPX, CYP1B1, SYNGR3, NFATC3, APOD, RPS4Y1, GLOD4, CCL5, AKAP12, RARRES1, MT1H, OLFM4, LTF, HLA-DQA1, MT1G, ARID4A, JCHAIN, MT1E, EIF1AY, TSPYL5, MT1HL1, CHRDL1, GSPT2, KCND3,
RGS4, BCHE, NIBAN1, CHPT1, KDM5D, PIK3R1, NKG7, SYNM, CTNND1, LPAR6, MT1F, LCN2, PLEKHB1, RTN1, MCOLN1, NRN1, RELN, PLBD1, NEFH, SOAT1, MAGED1, TGM2, CLDN5, MT1M, ALDH1A1,
DEGS1, MAFB, KLHL21, FERMT2, ADH1B, LEPR, SPCS3, KCTD12, MMP7, TCN1, REG3A, HCLS1, GABRP, CFD, FLNA, CSTA, ENO2, SERPINF1, HTRA1, RANBP6, SCG5, SVIL, GNAS, S100B, FEZ1,
MRPS28, ALDH1A3, ATP6V0E2, BMI1, EMILIN1, SACS, CELF2, C1orf54, SIDT2, JAG1, LYZ, NIPSNAP2, ABCA8, TM9SF3, LIPG, EFHD2, COL14A1, CDH2, ARHGAP6, ALCAM, C1R, LTBP2, GPM6B, SLCO1B3, TIMM9,
DMD, TMEM255A, SYT11, ISLR, PRKCA, DIMT1, RNF167, LGALS1, PCOLCE2, PID1, MUC4, KRT14, APOC2, CXCL12, GSAP, DPT, ITK, LBH, AGR2, WWOX, ZMPSTE24, CD93, TNPO1, COX7A1, PER3,
PNKP, SCN3A, TNFSF13, PRUNE2, SMAD2, CD36, NAMPT, ABHD2, SMTN, SRPK2, SCGB1A1, LAMA4, LGALS9, PLTP, CD8A, ADH1C, HBB, SATB2, C1S, MAZ, REG1A, CD70, CFB, CADPS2, GOLGA8H,
SEC24A, SPOCK1, PNMA1, LST1, KIFAP3, TARP, TJP2, PMP2, TRPM4, GPX3, NFIB, A2M, ABL1, MT2A, NMB, KCNMB1, FCER1G, FAM171A1, CYP1A1, AMPH, SLC22A3, NID1, EMP3, STEAP1, ACAT1,
COL6A2, TMX4, GEM, CRYAB, KLK3, CHI3L2, QDPR, MARCKSL1, NPC2, SPAG16, UCHL1, NMT2, PNMA2, NME4, HSD11B1, CYP4B1, GZMA, IFI27, FKBP11, NLGN4X, MIA, SORBS1, LAMC2, CTSH, GOLPH3L,
BBLN, HSPA2, PYROXD1, STAB1, IKZF1, LZTFL1, ICAM2, DES, PDLIM2, UGDH, EFNB2, KCNJ16, PDLIM4, IGFBP2, GZMH, COG2, CPQ, NUP58, FXYD5, SLC25A11, PTGES, RTN3, CLDN8, YTHDF2, RNASE6,
H1-0, LAMC1, KLRB1, ECM2, CTSK, FPGS, TSPAN1, SUCLG2, MAP1B, GSDME, USP7, NR2F2, UBE2S, EGR1, DRC9, UGCG, NRIP1, OPTN, NRIP3, ATP5F1D, LMOD1, NTRK2, SRGN, CFTR, NFAT5

Decreased expression (250):
MAP7 ZDHHC6 CPE AMIGO2 TATDN2 EZR PTK2 NQO2 CA2 CGA KRT23 AKR1C3 CXADR ADM IMPA2 MRPS16 RGCC KRT19 OSBPL10 SCGB2A1 BTF3P11 SPRR3 FST GAPDH CEACAM6
ABLIM1 RGS13 CEACAM5 CRABP2 ID1 CBX1 CD55 PCLAF SLCO4A1 CITED2 HPGD EIF2S3 KLK7 DYNLT1 SLCO3A1 SLC38A1 PAM EPHA1 HACD3 FOLR1 ADIRF NPR3 KCNJ15 PNN KLF6
CKS2 CDA ACAT2 GCH1 RIDA ZNF160 CD79B GPR88 PDE10A BCL11A DDX21 PRDX2 LSM3 P3H2 HILPDA SCGB1D2 KRT18 TFDP1 RTN2 AUTS2 ETS2 SKAP2 GULP1 CYB5R2 SDC1
MRPL18 PLEKHM1 RHOBTB3 KRT8 AREG TPM4 PELI1 CREM SCD KHDRBS3 HEBP2 CASP2 MMP3 S100A2 AURKB SPTSSA TENT4A FOXF1 MTCL1 CARMIL1 SLC38A2 PHACTR2 LUM ASS1 STX3
ANO10 ADAM10 DNMT3A ENPP2 RAB25 SERPINB1 PSMB1 MEST MMP2 CD200 FOXF2 GPR37 NTS HOXD1 STON1 MPO PXDN MECOM KLK10 TFRC EPCAM ZNF395 TPBG TMEM230 MN1
GSTA1 ZNF721 WASF1 TMEM243 CEACAM1 LDLR FGFR2 SGK1 HSBP1 PDCD10 INHBB ID2 TXN YIPF5 CHMP5 BTG3 HNRNPA2B1 RAB1A CYP2J2 CTSA L1CAM HSPD1 ZNF665 SMC1A ENPP1
C21orf91 ORC1 SOWAHC SLC16A6 FBN2 PPARG HSPA4 SPINT2 NDUFB6 TMEM43 CEMIP MAP3K5 GPC3 VPREB3 STX7 NDUFA6 NPM1 CPM CD52 APOBEC3A ARNT2 ZNF165 MSMO1 SLC14A1 TPRKB
EXT1 SPINK1 ZDHHC11 UFD1 ST6GALNAC5 MBOAT7 PRR11 ACOT13 DOCK1 PEG10 RNFT1 PBK BHMT TRAM1 TBCC TMEM126B FBP1 LMBRD1 CACNA2D2 PDE4B HLA-C BBIP1 SCAF11 PRODH TMBIM4
DAB2 PCK1 RAB40B TGFBR2 LAPTM4B SEL1L3 SETD5 DUSP11 RBX1 ZNF611 ICA1 XIC PEX2 CRIP1 CHGB NPAS2 SULF1 UXT LYL1 PLA2G4A ZNF83 BTBD3 CYP17A1 RNF24 CD46
GUSBP3 EMC2 CCNB2 HSP90AB1 UBA1 MSH2 IFIT3 EEF1E1 CLC CYTIP MKI67 KLF3 RAB11FIP1 PSMC3 PAQR4 CCT5 LRP2 NSFL1C CDH16 SERINC1 SEC14L1 NFATC2IP TCL1A CYREN IRAG2

Link: https://ncbi.nlm.nih.gov/gene/124626
